Fusidic acid_NCI-H661
Homo sapiens, Harmonizome dataset Tahoe Therapeutics Tahoe 100M Perturbation Atlas

Fusidic acid perturbation in NCI-H661 cell line (Tahoe Therapeutics)

Set type: drug perturbation
Association: gene-drug perturbation associations by differential expression of gene following drug perturbation
Measurement: gene expression by RNA-seq

Increased expression (100):
COL11A1, NTM, UACA, PABPC1, CDH10, DST, RALGAPA1, PCBP2, CALR, LAMC1, APLP2, POTEF, LRRC4C, MBD5, RPS6, SRP54, ANK2, SETD5, ENO1, TSC22D2, TENM3, SOX5, NUCKS1, FN1, PCDH9,
TOP2A, ADGRV1, SEMA3C, WSB1, B2M, PFN1, MAP4K4, SNX6, SKIL, CADM2, COL5A2, CRISPLD1, TOX, ERO1A, TMOD3, RPS12, PGK1, CFL2, HECTD1, LDHA, HNRNPC, FTL, ERBB4, ZNF638, ATXN2,
HYOU1, IMMP2L, GPHN, AKT3, HNRNPU, PRKDC, COL3A1, BPTF, DDAH1, PPP3CA, GBE1, TUBA1B, USP34, PDIA3, ADGRL2, PHIP, KTN1, TBC1D5, EEF2, ITM2B, SF3B2, NFAT5, PRKD1, ZMYM2, TCF12,
PRTG, NCAM2, VPS13C, YWHAZ, ZBTB20, RBPJ, SCD, P4HA1, MACF1, ITGAV, IGF2BP2, NT5C2, EIF5AL1, EGLN1, VPS13B, GPC6, FNDC3B, LSM14A, PPP4R2, SFPQ, PICALM, MMAB, SIPA1L1, MIER1, SPTBN1

Decreased expression (100):
HSPA5, THBS1, GPC3, RPS16, HNRNPA2B1, ZFAND3, ACTG1, PTMA, HDAC9, GNB1, BACH2, ZNF292, SEMA3D, ZEB2, MKI67, RBM39, YES1, MARCHF6, FAM171B, MYL12B, TMSB10, HSP90AA1, ZBTB35, AHNAK, CDK6,
HNRNPL, HSPD1, CABLES1, USP15, POLR2A, TAOK1, NIPBL, TPT1, PPP6R3, RPS8, DNAJC1, RPL38, MDN1, MNAT1, LRRN3, SRP72, WDR43, LUC7L3, KDM3A, ANKRD33B, DCUN1D4, BAZ2A, RHEB, SLC5A3, BTBD3,
COL1A2, CALM2, MRPS30, RPL5, NPAS3, SPAG9, HNRNPD, RBBP6, RYBP, MB21D2, GNAS, COG5, LIN28B, OLA1, CELF1, EMP1, HNRNPH1, POMP, IGF2R, RPL19, RPL7, TFRC, BAZ1A, SINHCAF, ST13,
BTG3, IQGAP1, RTF1, RDX, TAS2R14, HSPH1, CERT1, TRIO, GPATCH8, BZW1, EIF3A, SLC16A1, POU3F2, DDX5, PPP1R12A, ZFR, EIF1, MYL12A, RPL37, ATG5, CDKAL1, ACTN4, NRG1, PCNX4, SENP6
